CB-69-DJ58_10uM
Homo sapiens, Harmonizome dataset NIBR DRUG-seq U2OS MoA Box Gene Expression Profiles

Dose=10uM, Midafotel, NMDA Antagonists targeting GRIN1 (Novartis, 6435801)

Link: https://pubchem.ncbi.nlm.nih.gov/compound/6435801
Set type: drug perturbation
Association: gene-drug perturbation associations by differential expression of gene following drug perturbation
Measurement: gene expression by RNA-seq

Increased expression (20):
ATP6V0B CRYAB HDAC5 BEX2 RPLP2 TIMP1 KISS1 NPC2 C19orf33 C12orf57 MYL2 GUK1 APOBEC3B LRRC8A SSR4 FAU LSM7 RPL23 ITGB5 C6orf15

Decreased expression (6):
- TMSB4X (thymosin beta 4 X-linked)
- S100A10 (S100 calcium binding protein A10)
- CALB2 (calbindin 2)
- SLC25A21 (solute carrier family 25 member 21)
- TIMP3 (TIMP metallopeptidase inhibitor 3)
- P3H2 (prolyl 3-hydroxylase 2)
